SA-1920890
Homo sapiens, Enrichr library LINCS L1000 Chem Pert Consensus Sigs

Set type: genes differentially expressed after treatment with a drug or compound
Resource: https://maayanlab.cloud/sigcom-lincs/#/Download

Up-regulated or higher (246):
ABHD3, ABL1, ADGRG6, ADO, AFP, AGT, AHCY, AHSG, AKAP7, AKIRIN1, AKR1B10, AKR7A2, ALB, ALDH1A1, ALDH1A3, ALDH4A1, AMBP, ANXA1, APBB2, APOC2, AQP3, AQP9, ASGR1, ATP6V0E2, B4GALT5,
BMP4, BPIFA1, C3, C5AR1, CALCA, CCDC69, CCL20, CDC25B, CDK4, CEBPB, CEMIP, CFB, CFD, CFH, CHMP6, CHPT1, CHST15, CLDN10, CLEC7A, CLGN, CLU, CNPY3, COQ2, CPNE1, CSF2RB,
CSPG5, CSRP1, CXCL1, CXCL8, CYBA, CYP1B1, CYP26B1, DAXX, DEFA5, DHRS3, DIO1, DKK1, DLX2, DNAJC6, DNMT1, DOK5, DSP, E2F3, EEF1E1, ENPP4, EPHX1, ERGIC3, EVI5, F2RL1, FGL1,
FPR1, FPR2, FTH1, GABRP, GALC, GC, GCHFR, GLCE, GMPR, GNAS, GNG11, GPC5, GPRC5A, GSTM3, HBEGF, HHEX, HMGA1, HP, HSPA2, ICAM2, IER3IP1, IGF2BP3, IGFBP1, IGLL1, IL15,
IL17RB, IL1R1, IL1RN, IRAK3, IRS2, ISG20L2, ITIH2, KCNJ16, KLRB1, KRT13, KRT15, KRT5, LCN2, LEPR, LEPROT, LGR5, LILRA2, LITAF, LMO2, LRIG1, LTF, MAMLD1, MAT2A, MBOAT7, MCAM,
MCTP1, MEOX2, METRN, MFAP5, MICB, MLF1, MT1H, MT1HL1, MT1M, MT1X, MT2A, MT3, MUC16, MUC4, MUC5AC, MUC5B, NACC2, NAP1L3, NINJ1, NIP7, NKX2-2, NQO1, NT5E, OAT, OLFM4,
PAK1IP1, PBLD, PCSK1, PDE1A, PDLIM4, PDZD8, PEG3, PENK, PER2, PHF20, PHLDA2, PHYH, PI3, PITPNC1, PLA2G15, PLBD1, PLEKHB1, PLK2, PLLP, PLOD2, PLSCR4, POLR2I, PSPH, PTP4A2, PTX3,
PVALB, QPCT, RAMP1, RARRES1, RBP4, REG1A, RGS4, RP2, RPIA, RTN1, S100A7, S100B, S100P, SCAND1, SCGB2A2, SEL1L3, SELENBP1, SERPINA1, SERPINA3, SERPINB1, SGK1, SLC22A4, SLC35G2, SLC38A4, SLC38A6,
SLC47A1, SLC6A14, SORD, SPA17, ST8SIA1, STAT3, SUSD5, SV2C, SYNM, TBCC, TCL1A, TDP2, TES, TF, TFPI, TGFA, TGFBR3, TGIF1, TIMP4, TLR4, TM4SF4, TMEM14B, TMEM185B, TMEM38B, TMX4,
TNFAIP6, TNFSF10, TPPP3, TPTE, TRIB2, TSNAX, TSPAN8, TTYH1, TUBA1A, TUBA4A, TXNDC9, TXNL4B, UAP1, UBE2E3, UCHL1, UCP2, VAMP8, WFDC2, WTAP, YRDC, ZIC1

Down-regulated or lower (247):
RAPGEF5, COL7A1, TPSAB1, MAP3K5, EXPH5, NDUFA7, SYNPO, GM2A, CA2, VDAC1, GOLM1, PNISR, BCAT2, NFATC3, CPA3, ANKHD1, ITPR1, MDFIC, PLA2G2A, CCNL2, COL4A5, UNC13B, SEMA6A, CELSR1, CRABP2,
BACE2, SEC31B, TPSB2, BSG, PCSK6, TENT5A, NCALD, EDEM1, PAIP2B, BEX1, FNBP1, PTK7, EPN2, ADARB1, PILRB, MARCKS, MEIS2, FBXW7, GSTA4, CNDP2, PLA1A, KCNK5, ACADM, RPA3, ALDOA,
GPC4, LTBP1, CXCL9, PDSS2, C1QA, ALCAM, GNAI1, DAPK1, CHMP4A, UQCRH, TPBG, RPS6KA2, PIP4K2B, ELOVL4, MYO1D, DDR2, ABCC3, CD200, CDC42EP3, DDX17, DACH1, COL4A2, KIAA0753, PPP1R10, ABHD17B,
FAP, FHOD3, BBS1, CALCOCO1, LGALS3BP, FASTKD1, SPARC, RARRES2, PLCG2, HPGD, RAD23B, RCN1, EPHA3, CCNC, SLC25A36, DMXL1, MYOF, FBLN1, TENM4, FLRT3, EPHB2, TCF4, IRS1, NPIPA1, DHDDS,
PRSS8, FOCAD, CREB3L2, AUTS2, ITGAE, SRRM2, MFAP2, RPL36, ACVR2B, PLS3, METTL3, PXMP4, HLA-DPA1, EPB41L4B, CCNB1IP1, CLIC4, STARD5, PCGF2, AUH, SNX7, IVNS1ABP, CD70, MAP7, DNAJA3, WSB1,
RPS6KA5, GTF2I, CBX1, AMACR, PARD3, ADGRL2, RSRP1, ERAP2, USO1, FSCN1, COL4A6, NPR3, EGLN3, MAN2B1, PDIA3, DCLK1, RALGPS1, SDC1, RPL26, VPS28, WNT5A, PDGFC, PLAGL1, EZR, CKM,
PAN2, KANK1, ZDHHC11, IRF4, IGSF3, RASGRP3, PNN, CNN3, MEF2C, HECA, ZNF532, LMO3, CDK5RAP3, FRMD4B, RGS17, TGFB1, SCNN1A, CADM1, SFTPC, SLC6A8, GAB2, TRIP10, PRG2, IFI44L, TFCP2,
ASS1, CST6, HSP90B1, P3H2, TLE4, DPYSL3, ENPP2, LBH, CXCL14, RNF128, ZNF43, SYNRG, FBXL7, CREB1, GJA1, AMT, CITED2, ACTA1, NDRG1, NXN, FCN3, SPINK2, SRGN, DCN, WDR6,
SCARB2, YME1L1, PAK1, MYLK, GPC1, RPS4Y1, TSPAN5, WASF3, CDHR1, PHACTR2, SLC16A1, CEACAM6, FAM13A, LY6E, TTN, ADGRF5, TMSB15A, KDR, ESRP1, PPL, AEBP1, IFT57, ZNF665, BEX3, FKBP2,
SRSF1, COL10A1, CANX, CRYBG1, BLNK, COMP, CLDND1, CSF1R, ICAM1, HMG20B, S100A8, MTUS1, RAB38, NDNF, TSPAN6, SFTPB, NT5DC2, NARS2, RTN2, CLTC, NREP, OXR1
